Ketoconazole-25 mg/kg in Corn Oil-Rat-Liver-5d
Rattus norvegicus, Enrichr library DrugMatrix

Set type: genes differentially expressed in rat or human cells and tissues after a compound
Resource: https://ntp.niehs.nih.gov/drugmatrix/

Up-regulated or higher (296):
Aadac, Aadat, Abi1, Abtb2, Acaa2, Acta2, Aifm1, Akap4, Akap6, Akr1a1, Akr7a3, Alpk3, Amfr, Anapc2, Ang, Aox1, Apoa1, Apoe, Araf, ARD1, Arf5, Arg1, Asgr2, Asic3, Aspg,
Asxl1, Tat, Atp1a3, Atp5f1c, Atp5pb, Baat, Bach1, Banf1, Bcar3, Bcas2, Bckdhb, Bsg, C9, C9h2orf69, Ca3, Calm2, Capn9, Ccng1, Ccs, Cd3d, Cdh1, Cdo1, Ceacam3, Ceacam9, CES5,
Cfi, Chrna1, Cldn3, Cnnm3, Col18a1, Comt, Cops9, Cr1l, Creb1, Cstb, Ctsl, Cxcl16, Cyb5a, Cyp11a1, Cyp1a1, Cyp1a2, Cyp2a2, Cyp2c11, Cyp2c6, Cyp2e1, Cyp3a18, Cyp3a23-3a1, Dctpp1, Ddc, Ddx25,
Depp1, Dnajc3, Uox, Dpys, Dus1l, Ebpl, Echs1, Eef1b2, Eif2s1, Eif4a1, Eif4e2, Emc3, Emc6, Ephx1, Ercc3, Ethe1, Exosc2, Fam107a, Farsb, Fgb, Fkbp1a, Flna, Fmo3, Fmo5, Folr1,
Furin, Gadd45gip1, Gatad2b, Gch1, Gdf15, Gdi2, Ghdc, Gna15, Gorasp1, Gpha2, Grm7, Grpel1, Gsta2, Gstm1, Gsta3, Gzma, Hacl1, Hal, Hand1, Herpud1, Hipk3, Hltf, Hmg20b, Hmox1, Hoga1, Hpn,
Hsd17b2, Ibsp, Icam1, Il10rb, Il2rb, Inpp5b, Itih3, Ivd, Jade1, Katnbl1, Kcna2, Kcnk3, Khk, Klkb1, Kmt2b, Kti12, Lage3, Leng9, Lipc, LOC679725, LOC685548, LOC690257, Lsr, Marchf9, Mat1a,
Mbl1, Mfsd2a, Mgat1, Mgat2, Mgmt, Mgst1, Mif, Mrpl41, Mrpl43, Mrps11, Mrps5, Mtarc1, Mtus1, Muc17, Myo9a, Ndufb8, Ndufs2, Nipsnap1, Nlrp6, Nme2, Npm1, Nptxr, Nrbp1, Nrbp2, Nudt4,
Nup188, Pabir1, Pfkfb1, Pgap6, Pgrmc1, Pgs1, Pklr, Plat, Plau, Pc, Polg2, Pon1, Ppm1f, Ppp4r3a, Prap1, Prdx1, Prdx4, Prelid1, Prickle3, Proc, Prph, Psma2, Psma6, Psmb3, Psmb7,
Psmb9, Psmd3, Ptpa, Ptpn7, Puf60, Rai14, Ran, Rapgef4, Rbbp7, Rbp1, Rcl1, Rdh11, Rere, RGD1563521, Ripk3, Rita1, Rpl10, Rpl18, Rpl29, Rpl32, Rpl39, Rpl6, Rps10, Rps11, Rps17,
Rps20, Rpsa, Rrp7a, S100b, Sap30bp, Sars1, Scn4a, Sdc2, Sds, Serpina3n, Serpini2, Setd1a, Shmt2, Slc10a1, Slc22a1, Slc28a1, Slc2a2, Slc37a4, Slc38a3, Slc39a4, Slc50a1, Slc7a12, Slc7a7, Slpi, Slurp1,
Smad5, Sod1, Sparc, Spc24, Spon2, Srrm2, Sstr2, Stmn1, Sult1b1, Sult1e1, Tacr1, Taldo1, Tbc1d9b, Tbca, Tln2, Tnfrsf11b, Tpsb2, Tpt1, Trap1, Trnt1, Tst, Tuba1b, Txndc15, Ube2b, Ubl4a,
Ugp2, UGT1A6, Ugt2b15, Unc5a, Upb1, Use1, Usp2, Usp5, Vamp1, Vamp4, Vps29, Vps51, Vtn, Wfdc2, Wnk4, Wsb2, Zeb1, Zfp133, Zfp280d, Zranb3

Down-regulated or lower (304):
Aldh3a2, Bkgd, Prodh1, Sc5d, Mvd, Gnptg, A2m, Wbp1l, Gpm6a, Atp13a1, Tyrobp, Carhsp1, Slco1a1, Nit2, Uso1, C1qa, Lman1, Pet100, Itm2c, Slc16a1, Csad, Cmpk1, Ppp1r3c, Ldha, Ebp,
Fasn, Tgoln2, Atp6ap2, Hadh, Cxcl12, Cpeb4, Serpind1, Isca2, Tent2, Pdia5, Ldhal1, Zfp36l1, Gckr, Fbp1, Apoa5, Ppa1, Gadd45a, Phlda3, Cycs, Dapk1, Vdac2, Cpq, Ei24, Ahcy, Stac3,
Rack1, Phb2, Rnase4, Serpina3c, Zfhx4, Tcp1, C1qc, Cideb, Hspa8, Papss2, Pemt, Pck1, Acsl4, Vegfa, Tmed7, RT1-Da, Clp1, Optn, Txn1, Itpa, Ephx2, Stt3b, LOC302085, Glod5, Pdia4,
Mtarc2, Lcat, Hp, Cdc42, Sult2a1, Hmga2, Dab2ip, Oaf, Nlgn2, Cpt1a, Abcc6, Cisd1, As3mt, Rida, Echdc1, Gbe1, Clta, Helz2, Id2, Selenop, Kdelr2, LOC100125365, Rps15, Akr1c14, Tmem150a,
Orm1, Cd302, Creld2, Ces1e, Retsat, Canx, Cpn1, Myd88, Ankrd13c, Lypla1, Selenof, Pitpnb, Znrf1, Rpl23, Psmd2, Tmem256, Ssr2, Adh1c, Akr1d1, Plpp3, Rarres2, Acaa1b, Serpina11, Tmem14c, Urod,
G0s2, Rbm8a, Pmvk, Cyp2c22, Spp2, Cope, Idi1, Fdft1, Ctss, Cib2, Lamp1, Eif5, Sumo3, HSD3B, Sdhb, Popdc2, Cth, Tfrc, Anxa1, Spcs3, Cox7b, Qprt, Acly, Ugdh, Mtch2,
Sult1a1, Atp5po, Mal2, Mgat3, Atf3, Stat2, Cd14, Atp1b1, Gck, Macrod1, Ftcd, Rpp14, Mrps23, Capn15, Tmed9, Insig2, Dio1, Tubb4b, Rad23b, Babam2, Arap1, Ndufa3, Tm4sf4, Apcs, Ehhadh,
Med1, Clpx, Prkd3, Ccl6, Crot, Inhbe, Glul, Kynu, Pigr, Cyp7a1, Decr1, Hbs1l, Nfib, Map2k5, Ssx2ip, Coa5, Snrnp25, Erlin1, Fads1, Alad, Fth1, Urah, Hrg, C4bpa, Son,
Acsl1, Gnmt, Alb, Pnrc1, Tmem205, Hmgcs1, Hadhb, Auh, S100a9, Pts, Adora3, Xpo7, Slc34a2, Fabp7, Rps6, C4bpb, Tmem97, Acox1, Plekhb1, Esd, Copz1, Fcna, Gc, Cisd3, Lrp1,
Samm50, Rpl12, Hnrnpm, Ndufaf8, Slc25a25, Zfand6, Serpina3m, Tsku, Eif4g2, Maob, Ier2, Gstt3, Serping1, Smpd1, Abhd8, Cd74, Hao2, Cxxc5, Slc22a18, Apoa2, Dgat2, Fetub, Serp1, Eci3, Prg2,
Cp, Acadm, Hspg2, Tsc22d1, Gamt, Prodh2, G6pc1, Hspa5, Nfe2l2, Cdc42ep4, C1qb, Crat, Sar1b, Slc38a2, Msmo1, Nr1h4, Arcn1, Itih4, RGD1565157, Arhgef19, Uqcrc2, LOC120101643, LOC366772, Mcrip2, Lgals8,
Dnpep, Nsdhl, Marchf6, Adtrp, Mxd4, Srd5a1, Aldh6a1, Ccdc47, Fbxw5, Manf, Plac8, Pah, Sptbn1, Slc6a13, Atp5mc3, Pdia3, RGD1561181, Thada, Cpb2, Osgin1, Cox5a, St3gal6, C18h18orf32, Adipor2, Tprg1l,
Stard10, Atp5mc2, Ctsh, Serf2
